Set: CPC001 HA1E 6H-o-2050-10.0
Species: Homo sapiens
Database: Enrichr library LINCS L1000 Chem Pert
Set type: genes differentially expressed after treatment with a drug or compound
Resource: https://clue.io/

Up-regulated or higher (55):
TNK2, ADCY9, ASGR2, ATP2B3, ECPAS, APOC4, CACNA1G, ZXDC, PLXNA1, CCND2, AP1M2, CAPZB, CEP76, BRCA2, CHD1L, ELK4, ACSF2, DUSP7, GRN, RPL18, P4HA2, OR2W1, CCDC144A, CMAS, ARAP2,
DTNB, ABCC3, SOX11, EDA2R, ATP6V0C, PRPF18, ARG2, GDI2, CRELD2, ASRGL1, CAMLG, LIMCH1, CACNA1H, KDM4C, HSP90B1, P4HTM, AP4E1, CDV3, TADA3, IGHM, BIRC3, KIAA0319L, DSP, ZXDB, GGTLC1,
PTK2B, GABRR2, RPAP1, TBC1D1, C6orf15

Down-regulated or lower (68):
ABHD5, ADAMTS9, AKR1C1, ANKRD36BP2, APBB2, APIP, ASS1, BBIP1, BEX4, C10orf95, C2, C3, CACNB1, CBFA2T2, CCDC91, CD7, CENPE, CEP104, CEP290, CFLAR, CHD7, CNOT3, CNOT8, COL8A1, CPS1,
CPS1-IT1, CSNK2A1, CYSLTR2, DHRS2, DICER1, DKK3, DMP1, DNAAF2, DOCK6, DPF2, DPM3, DPYD, EDNRB, EML3, EPCAM, ERBIN, FGA, GARRE1, GBE1, GM2A, GRIK1, HFE, HHEX, IL1R1, IL22RA1,
JPT2, KXD1, LDAH, LOC100287483, NCR1, PIGF, PTGER4, PTPRC, RBCK1, RENBP, RFC2, RNPS1, RPP38, RSRP1, S100A13, TMEM164, TRMT5, XK
